Set: LJP006 BT20 3H-WYE-125132-1.11
Species: Homo sapiens
Database: Enrichr library LINCS L1000 Chem Pert
Set type: genes differentially expressed after treatment with a drug or compound
Resource: https://clue.io/

Up-regulated or higher (31):
- MYBPC1 (myosin binding protein C1)
- LY75 (lymphocyte antigen 75)
- MAOB (monoamine oxidase B)
- VAV3 (vav guanine nucleotide exchange factor 3)
- CHI3L1 (chitinase 3 like 1)
- HCAR3 (hydroxycarboxylic acid receptor 3)
- C5AR1 (complement C5a receptor 1)
- NR2F1 (nuclear receptor subfamily 2 group F member 1)
- NR4A2 (nuclear receptor subfamily 4 group A member 2)
- PADI2 (peptidyl arginine deiminase 2)
- BCL6 (BCL6 transcription repressor)
- AKR7A2 (aldo-keto reductase family 7 member A2)
- WDR7 (WD repeat domain 7)
- CLEC7A (C-type lectin domain containing 7A)
- KCNJ2 (potassium inwardly rectifying channel subfamily J member 2)
- TPM2 (tropomyosin 2)
- EGR3 (early growth response 3)
- SERPINA1 (serpin family A member 1)
- GRB7 (growth factor receptor bound protein 7)
- COL3A1 (collagen type III alpha 1 chain)
- LTF (lactotransferrin)
- MMP12 (matrix metallopeptidase 12)
- EGR2 (early growth response 2)
- DUSP2 (dual specificity phosphatase 2)
- FOSB (FosB proto-oncogene, AP-1 transcription factor subunit)
- ADA2 (adenosine deaminase 2)
- SFRP4 (secreted frizzled related protein 4)
- RAB40B (RAB40B, member RAS oncogene family)
- CCL4 (C-C motif chemokine ligand 4)
- GRAMD2B (GRAM domain containing 2B)
- CHST15 (carbohydrate sulfotransferase 15)

Down-regulated or lower (9):
YWHAE, CCNE2, UBE2S, CRABP2, GATA2, FOLR1, CXCL14, CDC25A, HMGCS1
